Organism: Homo sapiens
Source: Enrichr library LINCS L1000 Chem Pert
Set type: genes differentially expressed after treatment with a drug or compound
Resource: https://clue.io/

Up-regulated or higher (92):
ABCG1, ABHD4, AKR1C1, AKR1C2, AKR1C3, ARG2, ASS1, ATF3, AVPI1, BAG3, CDKN1A, CEBPG, CHIC2, CRABP1, DDIT3, DNAJB1, DUSP2, DUSP6, EGR1, EVI2A, FGFR2, FKBP11, FTH1, GABRE, GDF15,
GLRX, GULP1, HERPUD1, HMOX1, HOXD1, HPSE, HSD11B2, HSPA1A, HSPA6, HSPB8, HSPH1, HTATIP2, IFRD1, IGLJ3, ISG20, JUNB, KLHL21, KLK10, KLK6, LAMP2, LY96, MAFF, MAN1A1, MANF, MAP1LC3B,
MIR22HG, MLLT11, MOCOS, MXI1, NEDD4L, NEFL, NEU1, NPC1, NQO1, OSER1, PERP, PIGB, PIR, PLA2G2A, PPP1R15A, RBCK1, RCAN1, RGS2, RIOK3, SCGB2A1, SCPEP1, SDF2L1, SIK1, SLC1A5, SLC26A3,
SLC2A3, SLC33A1, SLC39A8, SLC3A2, SLC7A11, SPINT2, SST, STAP2, TDO2, TPD52L1, TRIB3, TUBA4A, UGT2B17, VEGFA, WT1, ZFP36, ZG16

Down-regulated or lower (116):
- GPD1L (glycerol-3-phosphate dehydrogenase 1 like)
- INSIG1 (insulin induced gene 1)
- MCM3 (minichromosome maintenance complex component 3)
- VCAM1 (vascular cell adhesion molecule 1)
- PDZD2 (PDZ domain containing 2)
- LYZ (lysozyme)
- PNMA2 (PNMA family member 2)
- FHL1 (four and a half LIM domains 1)
- CADM1 (cell adhesion molecule 1)
- MCM6 (minichromosome maintenance complex component 6)
- ACTG2 (actin gamma 2, smooth muscle)
- MCM7 (minichromosome maintenance complex component 7)
- FEZ1 (fasciculation and elongation protein zeta 1)
- IGFBP5 (insulin like growth factor binding protein 5)
- FSTL1 (follistatin like 1)
- EREG (epiregulin)
- H2AZ2 (H2A.Z variant histone 2)
- DDX3Y (DEAD-box helicase 3 Y-linked)
- SERPINE2 (serpin family E member 2)
- TAGLN2 (transgelin 2)
- ACTA2 (actin alpha 2, smooth muscle)
- COL1A2 (collagen type I alpha 2 chain)
- LRIG1 (leucine rich repeats and immunoglobulin like domains 1)
- DKK3 (dickkopf Wnt signaling pathway inhibitor 3)
- BGN (biglycan)
- GLUL (glutamate-ammonia ligase)
- ABLIM1 (actin binding LIM protein 1)
- HMGCR (3-hydroxy-3-methylglutaryl-CoA reductase)
- CILP (cartilage intermediate layer protein)
- SOX4 (SRY-box transcription factor 4)
- GATM (glycine amidinotransferase)
- SUB1 (SUB1 regulator of transcription)
- PROM1 (prominin 1)
- NREP (neuronal regeneration related protein)
- GNB1 (G protein subunit beta 1)
- TRIB2 (tribbles pseudokinase 2)
- SPINK2 (serine peptidase inhibitor Kazal type 2)
- KDM5D (lysine demethylase 5D)
- HBB (hemoglobin subunit beta)
- MCM2 (minichromosome maintenance complex component 2)
- SDC1 (syndecan 1)
- LIG1 (DNA ligase 1)
- DMD (dystrophin)
- S100A7 (S100 calcium binding protein A7)
- LMO2 (LIM domain only 2)
- GPM6A (glycoprotein M6A)
- DHFR (dihydrofolate reductase)
- SQLE (squalene epoxidase)
- HLA-DQA1 (major histocompatibility complex, class II, DQ alpha 1)
- ICMT (isoprenylcysteine carboxyl methyltransferase)
- FGFR3 (fibroblast growth factor receptor 3)
- MCM4 (minichromosome maintenance complex component 4)
- PALLD (palladin, cytoskeletal associated protein)
- SLC4A4 (solute carrier family 4 member 4)
- CAST (calpastatin)
- ACAT2 (acetyl-CoA acetyltransferase 2)
- RPS26 (ribosomal protein S26)
- APOC1 (apolipoprotein C1)
- CNN3 (calponin 3)
- RGS5 (regulator of G protein signaling 5)
- DHCR24 (24-dehydrocholesterol reductase)
- CPE (carboxypeptidase E)
- S100A4 (S100 calcium binding protein A4)
- CEACAM6 (CEA cell adhesion molecule 6)
- TAGLN (transgelin)
- NFKBIA (NFKB inhibitor alpha)
- SPARC (secreted protein acidic and cysteine rich)
- LOXL1 (lysyl oxidase like 1)
- EZR (ezrin)
- AQP1 (aquaporin 1 (Colton blood group))
- FDFT1 (farnesyl-diphosphate farnesyltransferase 1)
- MYBL1 (MYB proto-oncogene like 1)
- MGP (matrix Gla protein)
- DPYSL3 (dihydropyrimidinase like 3)
- ZBTB18 (zinc finger and BTB domain containing 18)
- SRSF1 (serine and arginine rich splicing factor 1)
- SULF1 (sulfatase 1)
- TUBB (tubulin beta class I)
- PEG10 (paternally expressed 10)
- PRKAR2B (protein kinase cAMP-dependent type II regulatory subunit beta)
- IGFBP7 (insulin like growth factor binding protein 7)
- TCF4 (transcription factor 4)
- IL32 (interleukin 32)
- KRT7 (keratin 7)
- CALD1 (caldesmon 1)
- CAVIN1 (caveolae associated protein 1)
- CIRBP (cold inducible RNA binding protein)
- MYLK (myosin light chain kinase)
- CCL2 (C-C motif chemokine ligand 2)
- PRC1 (protein regulator of cytokinesis 1)
- MSMO1 (methylsterol monooxygenase 1)
- DAPK1 (death associated protein kinase 1)
- UNG (uracil DNA glycosylase)
- TKTL1 (transketolase like 1)
- HMGCS1 (3-hydroxy-3-methylglutaryl-CoA synthase 1)
- CYB5A (cytochrome b5 type A)
- RBM3 (RNA binding motif protein 3)
- CYTH1 (cytohesin 1)
- A2M (alpha-2-macroglobulin)
- MARCKSL1 (MARCKS like 1)
- NONO (non-POU domain containing octamer binding)
- B3GNT1
- PBX1 (PBX homeobox 1)
- CERK (ceramide kinase)
- FADS2 (fatty acid desaturase 2)
- TMEM97 (transmembrane protein 97)
- GSTM3 (glutathione S-transferase mu 3)
- EDN1 (endothelin 1)
- LDLR (low density lipoprotein receptor)
- AKR7A2 (aldo-keto reductase family 7 member A2)
- WEE1 (WEE1 G2 checkpoint kinase)
- TUBB2B (tubulin beta 2B class IIb)
- CYP51A1 (cytochrome P450 family 51 subfamily A member 1)
- ACLY (ATP citrate lyase)
- SCD (stearoyl-CoA desaturase)
- IL1RN (interleukin 1 receptor antagonist)

Set: LJP006 HS578T 24H-celastrol-1.11
